Organism: Homo sapiens
Source: Enrichr library Aging Perturbations from GEO
Set type: genes differentially expressed between older and younger samples
Resource: http://www.ncbi.nlm.nih.gov/geo/

Up-regulated or higher (252):
MATK, UBA2, HNRNPA3, FBXO42, SEC14L2, ELL2, SOCS1, KPNA2, ATF7, ADGRG1, KANSL2, MMP9, CALHM1, VPS28, FHIT, H2AZ2, CNTNAP1, CNOT2, HOXC11, RBM38, GK2, SNORD14C, ZFP36L2, FOS, CLK1,
SNORD25, SLC25A30, PASK, NKG7, JUND, HES4, OTULINL, STT3B, RASSF1, AMD1, PDZD8, CD3E, B2M, SOCS3, KISS1R, RRAGD, ACCS, MDFIC, NSMCE3, GTSF1, FOXD2, ELK1, INSIG1, PSTPIP1, IGFBP3,
SBDSP1, DUSP8, VPS37B, RETREG3, RN7SL1, ISCA1, RHOH, RHOB, EGR1, DVL2, LTBP4, DEFA1B, BCL6B, DUSP2, MFHAS1, GPS2, HMGN2, RNF4, DPYSL4, EXOSC9, ZNF317, ADRB2, CADM1, KIF21A, PMAIP1,
PLCH2, QTRT1, RBMX, CXCR3, FCRL6, PRR23E, TNF, RPL13A, DDIT4, FTH1P3, RAB11FIP5, IL2RB, SLC2A1, CD8A, CHPT1, ICOS, HNRNPA1P33, LRP10, EEF2, RGS16, ISM1, STK17B, LGALS3BP, RPS19, HSPA1B,
SPTY2D1, NEFL, PLCD1, BAK1, FGFBP2, RPS26P11, TP53INP2, PRR5L, SUCO, SERTAD1, RGS1, MAPRE1, NBEAL2, ETF1, MED16, POMZP3, SLC2A14, ZKSCAN2, CSRNP1, RIOK3, NFS1, IDI1, AKIRIN1, SRRM3, HNRNPA3P1,
DUSP5, HNRNPL, DNAJB1, NOLC1, TSPYL2, SLC10A3, GADD45A, JOSD1, M1AP, NR1H2, JUNB, IL4R, LOC613037, MSC, BBC3, CD320, PLK3, SRSF11, FLNA, PRF1, NR4A2, ZNF236, ARK2C, RPS2, TUBB2A,
HNRNPA1P10, THAP7, SBDS, GZMH, CCL5, GADD45B, IFIT2, ETV3, N4BP2, JAK1, SNHG15, UBC, SLC7A5, PRPF6, SIAH2, KIF5B, SLC25A28, NAA50, TOB1, AVPI1, PHLDA1, B3GNT2, DUSP10, DDIT3, SPATA2L,
NOMO3, MYO1G, YWHAZ, SNORA70, KLF6, PRKX, RPS26, FOSL2, CD37, SCGB3A1, CD5, COTL1, RBM3, CRIP2, PFKFB3, CD69, BCL9L, ADTRP, FOSB, SLC3A2, PTGER4, CACNA1I, DUSP4, SNORD14D, ZNF683,
APOBEC3A, ARRDC3, NDRG1, ARL4C, RPL7A, RNF166, HP1BP3, SIK1, SLC2A3, OASL, RABAC1, LAPTM5, PLEKHO1, METRNL, CRYBG1, CFLAR, STOM, DUSP6, TUBA4A, CDC34, BTG2, P2RY8, RBM33, DYNLT5, TUBB4B,
SPOCK2, IFNG, SNORD13, ZNF791, S1PR5, GNLY, SLBP, DEFB131A, DCAF16, DEFA1, NECTIN3, EDEM1, NFKBIA, HDGFL3, TPM3P9, TTC16, GOLGB1, H3-5, H1-2, TGFBR3, CXCL2, DEFA3, TMEM119, HLA-DRB1, CIRSR,
BCL2, CST7

Down-regulated or lower (348):
ABCA1, ACKR3, ACOT13, ACTN1, ADCY3, ADM, ADPRM, AIF1, ALDH1A1, ALDH2, ANAPC16, ANKRD55, ANPEP, AQP12A, ARAP3, ARID3A, ARMCX2, ASGR1, ATG5, ATP5PF, ATP6V1D, BASP1, BCL11A, BEX3, BTK,
BUB1, C19orf38, C2orf15, CATSPER1, CCL3L1, CCL3L3, CCNB2, CCZ1B, CD14, CD163, CD300C, CD300LF, CD33, CD58, CD93, CDK19, CEBPB, CEBPD, CELA1, CENPK, CEP41, CEP44, CFD, CHRNB1, CHST13,
CHST15, CISD1, CKLF, CLEC10A, CLEC12A, CLEC4A, CNIH4, COA5, COPS7A, COQ5, CORO1C, COX7B, CPED1, CPVL, CRISPLD2, CRYBB2, CSF1R, CST3, CSTA, CTSZ, CXXC5, CYBB, CYBRD1, CYP1B1, DAD1,
DCAF12, DCAF7, DDX17, DEFB123, DERA, DHX32, DNAJC24, DPYSL2, DUSP23, DYRK4, E2F2, EAF2, EDAR, ELOVL4, EMILIN2, EPB41L3, EPDR1, ERGIC2, EXOSC8, F13A1, FBP1, FCER1A, FCER1G, FCGR2A, FCGRT,
FES, FGD2, FGL2, FLNB, FLVCR2, FOLR3, FPR1, FUZ, GALK1, GAPT, GCA, GEMIN6, GIMAP5, GIMAP8, GLRX, GRPEL2, GSTM1, GSTM3, GSTP1, GSTT1, GTF2H4, GTF2H5, GTPBP4, H1-4, HCK,
HLA-DMA, HLA-DMB, HLA-DPA1, HLA-DPB1, HLA-DRA, HLA-DRB3, HMOX1, HSDL2, IFI30, IFITM3, IFNGR2, IFT74, IFTAP, IGFBP7, IGSF6, IKZF3, IL13RA1, IMPA2, IPCEF1, IRAK3, IRF8, ITIH3, ITIH4, ITM2C, JAM3,
JAML, KCTD12, KHDC4, KLRB1, KRT72, KRT73, KYAT1, KYNU, LACTB2, LAIR2, LDLRAP1, LGALS2, LIAT1, LILRA2, LILRA3, LIN54, LOC153577, LRRN3, LSM3, LST1, LTBR, LXN, LY86, LY96, LYN,
MCEMP1, MCMBP, MCTS1, MFSD1, MGST2, MITD1, MNDA, MRPL14, MRPL18, MRPL36, MRPL51, MRPL52, MRPS28, MRPS31, MS4A6A, MS4A7, MSANTD4, MSRB1, MT1F, MTARC1, MTMR11, MXD1, MYL12A, MYOM1, MYOM2,
NAP1L5, NAPSB, NCAPD2, NDUFA12, NDUFA3, NDUFA8, NDUFB3, NFE2, NIF3L1, NMT1, NMT2, NOD2, NREP, NRGN, NTPCR, NUP214, OSCAR, OSTM1, OXR1, PADI4, PAQR8, PBX3, PCMT1, PDK4, PEA15,
PECAM1, PEX11B, PGM2L1, PHGDH, PID1, PIP4P2, PLAAT3, PLBD1, PLCG2, PLPBP, PLXDC2, PNMA8A, PNPO, POLR2J, PPM1F, PRAM1, PUS7, PYGL, PYM1, QNG1, RAB10, RAB31, RAB32, RBIS, RBM12B,
RBM47, RBM4B, RBP7, RBX1, RFC4, RGS18, RIDA, RIMOC1, RNASE2, RNASE6, RNASEL, RNF144B, RNF20, RPP40, RPPH1, RPS21, RPUSD3, RSPH3, RTL6, RXRA, S100A11, S100A12, S100A8, S100A9, SAMD9L,
SCARNA9, SCIMP, SCRN1, SDHAF3, SEC23IP, SERPINE2, SESTD1, SH3BGRL2, SHTN1, SIGLEC10, SIRPA, SLC15A3, SLC25A20, SLC2A6, SLC2A8, SLC31A2, SLC35A1, SLC35A5, SLC43A2, SLC49A4, SLC6A12, SLC7A6OS, SLF2, SLIRP, SMCO4,
SMUG1, SNORD21, SNX27, SP100, STX6, STYXL1, SWAP70, TAF4, TAOK1, TARP, TDRD7, TGFBI, TIMP2, TLR1, TLR8, TMEM154, TMEM186, TMEM258, TMEM60, TMEM88, TNFRSF21, TNFSF13B, TNS3, TOX2, TRAPPC5,
TRIB1, TSPAN32, TST, TTF2, TXNDC17, TYROBP, USP6NL, UTP14C, UTS2, VAV3, VENTX, VPS35, WDR11, WDSUB1, YBX3, ZC2HC1A, ZNF467, ZNF518A, ZNF641, ZNF721, ZNF792, ZSWIM6, ZW10

Set: Human CD4+Tlyphocytes 40 years vs 61 years GSE62373 aging:178
Study: GSE62373
